GSE210682 0 V 1 METHADONE HUMAN
Homo sapiens, Enrichr library RummaGEO DrugPerturbations 2025

Study: GSE210682
Set type: genes differentially expressed after treatment with a drug or compound
Resource: https://rummageo.com/

Up-regulated or higher (55):
- ZNF71 (zinc finger protein 71)
- ARMC6 (armadillo repeat containing 6)
- R3HCC1 (R3H domain and coiled-coil containing 1)
- NOP53 (NOP53 ribosome biogenesis factor)
- SLC68A1 (solute carrier family 68 member 1)
- DCTN3 (dynactin subunit 3)
- EIPR1 (EARP complex and GARP complex interacting protein 1)
- RCAN2 (regulator of calcineurin 2)
- TATDN2 (TatD DNase domain containing 2)
- RHOB (ras homolog family member B)
- NCAPH2 (non-SMC condensin II complex subunit H2)
- ZNF638 (zinc finger protein 638)
- DNLZ (DNL-type zinc finger)
- POP7 (POP7 ribonuclease P/MRP subunit)
- HIC2 (HIC ZBTB transcriptional repressor 2)
- PAFAH1B3 (platelet activating factor acetylhydrolase 1b catalytic subunit 3)
- UROS (uroporphyrinogen III synthase)
- MMAB (metabolism of cobalamin associated B)
- KIDINS220 (kinase D interacting substrate 220)
- SLC38A1 (solute carrier family 38 member 1)
- MYO5A (myosin VA)
- DPYSL4 (dihydropyrimidinase like 4)
- DUSP12 (dual specificity phosphatase 12)
- ZNF583 (zinc finger protein 583)
- FOXD4L3 (forkhead box D4 like 3)
- MARCKSL1 (MARCKS like 1)
- TIGD3 (tigger transposable element derived 3)
- KALRN (kalirin RhoGEF kinase)
- DRD2 (dopamine receptor D2)
- KRABD4 (KRAB domain containing 4)
- MYCBP2 (MYC binding protein 2)
- BACH2 (BACH transcriptional regulator 2)
- LANCL2 (LanC like glutathione S-transferase 2)
- CXXC5 (CXXC finger protein 5)
- CHRM5 (cholinergic receptor muscarinic 5)
- ADAMTS8 (ADAM metallopeptidase with thrombospondin type 1 motif 8)
- DUS3L (dihydrouridine synthase 3 like)
- TRA2A (transformer 2 alpha homolog)
- SMUG1 (single-strand-selective monofunctional uracil-DNA glycosylase 1)
- XTBD1 (XRN2 binding domain containing 1)
- DNAJC22 (DnaJ heat shock protein family (Hsp40) member C22)
- AMER3 (APC membrane recruitment protein 3)
- ACOT7 (acyl-CoA thioesterase 7)
- CITED2 (Cbp/p300 interacting transactivator with ED-rich tail 2)
- H2AX (H2A.X variant histone)
- PFKFB3 (6-phosphofructo-2-kinase/fructose-2,6-biphosphatase 3)
- HOXD3 (homeobox D3)
- LMNB2 (lamin B2)
- LSM7 (LSM7 homolog, U6 small nuclear RNA and mRNA degradation associated)
- BORCS8 (BLOC-1 related complex subunit 8)
- PEMT (phosphatidylethanolamine N-methyltransferase)
- PLEKHJ1 (pleckstrin homology domain containing J1)
- SCN9A (sodium voltage-gated channel alpha subunit 9)
- NSUN5 (NOP2/Sun RNA methyltransferase 5)
- DUSP4 (dual specificity phosphatase 4)

Down-regulated or lower (97):
- GALC (galactosylceramidase)
- ACSS1 (acyl-CoA synthetase short chain family member 1)
- SLC26A7 (solute carrier family 26 member 7)
- C1orf141 (chromosome 1 open reading frame 141)
- A2M (alpha-2-macroglobulin)
- RIPPLY3 (ripply transcriptional repressor 3)
- KREMEN1 (kringle containing transmembrane protein 1)
- CHST3 (carbohydrate sulfotransferase 3)
- ARID5B (AT-rich interaction domain 5B)
- APH1B (aph-1B gamma-secretase subunit)
- DSG2 (desmoglein 2)
- HPS3 (HPS3 biogenesis of lysosomal organelles complex 2 subunit 1)
- NDRG2 (NDRG family member 2)
- FAM114A1 (family with sequence similarity 114 member A1)
- STARD13 (StAR related lipid transfer domain containing 13)
- CPNE2 (copine 2)
- MEP1A (meprin A subunit alpha)
- ZCCHC24 (zinc finger CCHC-type containing 24)
- WASF2 (WASP family member 2)
- MAN1C1 (mannosidase alpha class 1C member 1)
- OGDH (oxoglutarate dehydrogenase)
- ANO6 (anoctamin 6)
- SLC15A4 (solute carrier family 15 member 4)
- GOLGA8N (golgin A8 family member N)
- BTG3 (BTG anti-proliferation factor 3)
- ACP6 (acid phosphatase 6, lysophosphatidic)
- MAN2B1 (mannosidase alpha class 2B member 1)
- FBXO36 (F-box protein 36)
- F11R (F11 receptor)
- LEPROT (leptin receptor overlapping transcript)
- EMC2 (ER membrane protein complex subunit 2)
- INTU (inturned planar cell polarity protein)
- PAMR1 (peptidase domain containing associated with muscle regeneration 1)
- GFPT1 (glutamine--fructose-6-phosphate transaminase 1)
- SOX9 (SRY-box transcription factor 9)
- SH3BP4 (SH3 domain binding protein 4)
- COL3A1 (collagen type III alpha 1 chain)
- APOBEC3B (apolipoprotein B mRNA editing enzyme catalytic subunit 3B)
- SH3BGRL2 (SH3 domain binding glutamate rich protein like 2)
- BTN2A2 (butyrophilin subfamily 2 member A2)
- TGFB1 (transforming growth factor beta 1)
- DLX5 (distal-less homeobox 5)
- EIF5A2 (eukaryotic translation initiation factor 5A2)
- CDH15 (cadherin 15)
- SMARCD2 (SWI/SNF related BAF chromatin remodeling complex subunit D2)
- PGM1 (phosphoglucomutase 1)
- CPT1A (carnitine palmitoyltransferase 1A)
- ARK2N (arkadia (RNF111) N-terminal like PKA signaling regulator 2N)
- RFX3 (regulatory factor X3)
- DRAM2 (DNA damage regulated autophagy modulator 2)
- LOX (lysyl oxidase)
- SEC24D (SEC24 homolog D, COPII component)
- LITAF (lipopolysaccharide induced TNF factor)
- FZR1 (fizzy and cell division cycle 20 related 1)
- ATP1A2 (ATPase Na+/K+ transporting subunit alpha 2)
- WIPI1 (WD repeat domain, phosphoinositide interacting 1)
- PTGR2 (prostaglandin reductase 2)
- SHC1 (SHC adaptor protein 1)
- NFE2L1 (NFE2 like bZIP transcription factor 1)
- GRAMD1C (GRAM domain containing 1C)
- CACNG1 (calcium voltage-gated channel auxiliary subunit gamma 1)
- CFAP298-TCP10L (CFAP298-TCP10L readthrough)
- PHC3 (polyhomeotic homolog 3)
- SLC39A11 (solute carrier family 39 member 11)
- ZNF217 (zinc finger protein 217)
- GALNT3 (polypeptide N-acetylgalactosaminyltransferase 3)
- DLX6 (distal-less homeobox 6)
- TGFB2 (transforming growth factor beta 2)
- ANKRD30A (ankyrin repeat domain 30A)
- ITSN2 (intersectin 2)
- TMEM263 (transmembrane protein 263)
- TMEM63A (transmembrane protein 63A)
- RIPK2 (receptor interacting serine/threonine kinase 2)
- SETD7 (SET domain containing 7, histone lysine methyltransferase)
- FLNC (filamin C)
- DAZAP2 (DAZ associated protein 2)
- SELENON (selenoprotein N)
- ATP1B2 (ATPase Na+/K+ transporting subunit beta 2)
- COL6A3 (collagen type VI alpha 3 chain)
- HDAC9 (histone deacetylase 9)
- IL6R (interleukin 6 receptor)
- ANXA7 (annexin A7)
- PRR18 (proline rich 18)
- PLAT (plasminogen activator, tissue type)
- MAP3K20 (mitogen-activated protein kinase kinase kinase 20)
- SIX3 (SIX homeobox 3)
- TMF1 (TATA element modulatory factor 1)
- PARD3B (par-3 family cell polarity regulator beta)
- PIM2 (Pim-2 proto-oncogene, serine/threonine kinase)
- XPNPEP3 (X-prolyl aminopeptidase 3)
- WDR31 (WD repeat domain 31)
- AHCYL1 (adenosylhomocysteinase like 1)
- TUBA4A (tubulin alpha 4a)
- TGFBI (transforming growth factor beta induced)
- PIK3CB (phosphatidylinositol-4,5-bisphosphate 3-kinase catalytic subunit beta)
- ATF7 (activating transcription factor 7)
- SLCO1B3 (solute carrier organic anion transporter family member 1B3)
